BRD-K28120222_Prestw-550_PC3_6.0_h_10.0_um
Homo sapiens, Harmonizome dataset LINCS L1000 CMAP Signatures of Differentially Expressed Genes for Small Molecules

Set type: small molecule perturbation
Association: gene-small molecule associations by differential expression of gene following small molecule perturbation
Measurement: gene expression by L1000 assay

Increased expression (24):
- AKR1C3 (aldo-keto reductase family 1 member C3)
- HMOX1 (heme oxygenase 1)
- LHFPL2 (LHFPL tetraspan subfamily member 2)
- SLC7A11 (solute carrier family 7 member 11)
- GAB2 (GRB2 associated binding protein 2)
- HSPA6 (heat shock protein family A (Hsp70) member 6)
- PPBP (pro-platelet basic protein)
- FTH1 (ferritin heavy chain 1)
- SFN (stratifin)
- NELL2 (neural EGFL like 2)
- KDM3A (lysine demethylase 3A)
- HOMER2 (homer scaffold protein 2)
- GCLM (glutamate-cysteine ligase modifier subunit)
- CYP1B1 (cytochrome P450 family 1 subfamily B member 1)
- RORA (RAR related orphan receptor A)
- MAFB (MAF bZIP transcription factor B)
- SLPI (secretory leukocyte peptidase inhibitor)
- GLA (galactosidase alpha)
- FOLR1 (folate receptor alpha)
- DNAJB4 (DnaJ heat shock protein family (Hsp40) member B4)
- AKR1C2 (aldo-keto reductase family 1 member C2)
- SCGB2A1 (secretoglobin family 2A member 1)
- AKR1C1 (aldo-keto reductase family 1 member C1)
- TXNRD1 (thioredoxin reductase 1)

Decreased expression (29):
SOX4, 1060P11.3, SPDEF, NRIP1, SRPX, RGS5, LAMB1, HOXA5, ARHGDIB, ATP1B1, FHL1, FBLN1, OLFM4, NFIB, FERMT1, IGFBP7, CCL18, HOXA11, HOXA10, G0S2, VIM, NFKBIA, PTGS2, IL1B, KRT18,
FABP4, TWIST1, SORBS3, DUSP4
